# Gallic acid (hydrate)_A-172

Organism: Homo sapiens
Source: Harmonizome dataset Tahoe Therapeutics Tahoe 100M Perturbation Atlas
Set type: drug perturbation
Association: gene-drug perturbation associations by differential expression of gene following drug perturbation
Measurement: gene expression by RNA-seq

Gallic acid (hydrate) perturbation in A-172 cell line (Tahoe Therapeutics)

Increased expression (100):
- AKAP12 (A-kinase anchoring protein 12)
- ADAMTS6 (ADAM metallopeptidase with thrombospondin type 1 motif 6)
- SERPINE1 (serpin family E member 1)
- COL8A1 (collagen type VIII alpha 1 chain)
- CDH13 (cadherin 13)
- PLAT (plasminogen activator, tissue type)
- LOX (lysyl oxidase)
- VIM (vimentin)
- IGFBP3 (insulin like growth factor binding protein 3)
- ZBTB20 (zinc finger and BTB domain containing 20)
- TFPI (tissue factor pathway inhibitor)
- TMSB10 (thymosin beta 10)
- ZC3HAV1 (zinc finger CCCH-type containing, antiviral 1)
- KCNQ5 (potassium voltage-gated channel subfamily Q member 5)
- HSP90AB1 (heat shock protein 90 alpha family class B member 1)
- MYADM (myeloid associated differentiation marker)
- DST (dystonin)
- PDE4D (phosphodiesterase 4D)
- ASPH (aspartate beta-hydroxylase)
- EFNA5 (ephrin A5)
- CACNA2D3 (calcium voltage-gated channel auxiliary subunit alpha2delta 3)
- NAV1 (neuron navigator 1)
- CALM1 (calmodulin 1)
- MT2A (metallothionein 2A)
- CDC42BPA (CDC42 binding protein kinase alpha)
- MAP4K4 (mitogen-activated protein kinase kinase kinase kinase 4)
- ARL15 (ARF like GTPase 15)
- AUTS2 (activator of transcription and developmental regulator AUTS2)
- AHNAK (AHNAK nucleoprotein)
- ERRFI1 (ERBB receptor feedback inhibitor 1)
- PLOD2 (procollagen-lysine,2-oxoglutarate 5-dioxygenase 2)
- COL5A2 (collagen type V alpha 2 chain)
- PGK1 (phosphoglycerate kinase 1)
- FBN1 (fibrillin 1)
- COL1A2 (collagen type I alpha 2 chain)
- PRELID2 (PRELI domain containing 2)
- RASAL2 (RAS protein activator like 2)
- ITGA2 (integrin subunit alpha 2)
- FRMD4A (FERM domain containing 4A)
- SEMA5A (semaphorin 5A)
- INTS6 (integrator complex subunit 6)
- LPP (LIM domain containing preferred translocation partner in lipoma)
- CANX (calnexin)
- PRSS23 (serine protease 23)
- VCL (vinculin)
- UAP1 (UDP-N-acetylglucosamine pyrophosphorylase 1)
- CYTH3 (cytohesin 3)
- MAP1B (microtubule associated protein 1B)
- EHBP1 (EH domain binding protein 1)
- HIVEP3 (HIVEP zinc finger 3)
- SOD2 (superoxide dismutase 2)
- HERC4 (HECT and RLD domain containing E3 ubiquitin protein ligase 4)
- GLIS3 (GLIS family zinc finger 3)
- COL3A1 (collagen type III alpha 1 chain)
- SP100 (SP100 nuclear body protein)
- FRMD5 (FERM domain containing 5)
- PSD3 (pleckstrin and Sec7 domain containing 3)
- SDCCAG8 (SHH signaling and ciliogenesis regulator SDCCAG8)
- SAMD9 (sterile alpha motif domain containing 9)
- SPTBN1 (spectrin beta, non-erythrocytic 1)
- PODXL (podocalyxin like)
- PARP14 (poly(ADP-ribose) polymerase family member 14)
- APP (amyloid beta precursor protein)
- SH3KBP1 (SH3 domain containing kinase binding protein 1)
- JAZF1 (JAZF zinc finger 1)
- ASCC3 (activating signal cointegrator 1 complex subunit 3)
- LDHA (lactate dehydrogenase A)
- HDAC9 (histone deacetylase 9)
- SLC5A3 (solute carrier family 5 member 3)
- BNIP3L (BCL2 interacting protein 3 like)
- MBD5 (methyl-CpG binding domain protein 5)
- MRPS6 (mitochondrial ribosomal protein S6)
- DGKG (diacylglycerol kinase gamma)
- SYT1 (synaptotagmin 1)
- CALM2 (calmodulin 2)
- CD59 (CD59 molecule (CD59 blood group))
- IMMP2L (inner mitochondrial membrane peptidase subunit 2)
- CEP170 (centrosomal protein 170)
- ARB2A (ARB2 cotranscriptional regulator A)
- STAT1 (signal transducer and activator of transcription 1)
- CHD9 (chromodomain helicase DNA binding protein 9)
- FNDC3B (fibronectin type III domain containing 3B)
- HUWE1 (HECT, UBA and WWE domain containing E3 ubiquitin protein ligase 1)
- NEK7 (NIMA related kinase 7)
- CD44 (CD44 molecule (IN blood group))
- DDR2 (discoidin domain receptor tyrosine kinase 2)
- EGFR (epidermal growth factor receptor)
- ALCAM (activated leukocyte cell adhesion molecule)
- ZEB1 (zinc finger E-box binding homeobox 1)
- XKR6 (XK related 6)
- DHRSX (dehydrogenase/reductase X-linked)
- MACF1 (microtubule actin crosslinking factor 1)
- SLC8A1 (solute carrier family 8 member A1)
- DOCK5 (dedicator of cytokinesis 5)
- NBEAL1 (neurobeachin like 1)
- MYOF (myoferlin)
- BRIP1 (BRCA1 interacting DNA helicase 1)
- ANXA1 (annexin A1)
- PITPNC1 (phosphatidylinositol transfer protein cytoplasmic 1)
- MBNL1 (muscleblind like splicing regulator 1)

Decreased expression (100):
- GAPDH (glyceraldehyde-3-phosphate dehydrogenase)
- NDRG1 (N-myc downstream regulated 1)
- FOSL1 (FOS like 1, AP-1 transcription factor subunit)
- SQSTM1 (sequestosome 1)
- P4HB (prolyl 4-hydroxylase subunit beta)
- RHOBTB3 (Rho related BTB domain containing 3)
- POTEF (POTE ankyrin domain family member F)
- CCND1 (cyclin D1)
- BHLHE40 (basic helix-loop-helix family member e40)
- HSPA5 (heat shock protein family A (Hsp70) member 5)
- TRIO (trio Rho guanine nucleotide exchange factor)
- ZFP36L1 (ZFP36 like 1 zinc finger CCCH-type)
- GOLGA4 (golgin A4)
- KCNMA1 (potassium calcium-activated channel subfamily M alpha 1)
- S100A10 (S100 calcium binding protein A10)
- PRKAG2 (protein kinase AMP-activated non-catalytic subunit gamma 2)
- CD109 (CD109 molecule)
- DDIT4 (DNA damage inducible transcript 4)
- MEIS2 (Meis homeobox 2)
- ZMIZ1 (zinc finger MIZ-type containing 1)
- ABCA1 (ATP binding cassette subfamily A member 1)
- ULK1 (unc-51 like autophagy activating kinase 1)
- FTL (ferritin light chain)
- KLF7 (KLF transcription factor 7)
- DCLK2 (doublecortin like kinase 2)
- SH3BP5 (SH3 domain binding protein 5)
- RAB7A (RAB7A, member RAS oncogene family)
- TIMP2 (TIMP metallopeptidase inhibitor 2)
- ACTG1 (actin gamma 1)
- ADM (adrenomedullin)
- LOC112694756 (uncharaterized LOC112694756)
- RNF168 (ring finger protein 168)
- MSI2 (musashi RNA binding protein 2)
- RNMT (RNA guanine-7 methyltransferase)
- OGA (O-GlcNAcase)
- PTMA (prothymosin alpha)
- PIK3C2A (phosphatidylinositol-4-phosphate 3-kinase catalytic subunit type 2 alpha)
- RFX2 (regulatory factor X2)
- RPL28 (ribosomal protein L28)
- ERO1A (endoplasmic reticulum oxidoreductase 1 alpha)
- WSB1 (WD repeat and SOCS box containing 1)
- PALM2AKAP2 (PALM2 and AKAP2 fusion)
- RPL35A (ribosomal protein L35a)
- RPLP1 (ribosomal protein lateral stalk subunit P1)
- ZMYND8 (zinc finger MYND-type containing 8)
- HILPDA (hypoxia inducible lipid droplet associated)
- S100A6 (S100 calcium binding protein A6)
- FLNA (filamin A)
- ITGA3 (integrin subunit alpha 3)
- ARHGEF10 (Rho guanine nucleotide exchange factor 10)
- SLC6A6 (solute carrier family 6 member 6)
- SLC25A37 (solute carrier family 25 member 37)
- NEDD4 (NEDD4 E3 ubiquitin protein ligase)
- GADD45A (growth arrest and DNA damage inducible alpha)
- FGFR1 (fibroblast growth factor receptor 1)
- TNFRSF10B (TNF receptor superfamily member 10b)
- MXI1 (MAX interactor 1, dimerization protein)
- DIRAS3 (DIRAS family GTPase 3)
- RPS6 (ribosomal protein S6)
- WDR45B (WD repeat domain 45B)
- GADD45B (growth arrest and DNA damage inducible beta)
- HS3ST3A1 (heparan sulfate-glucosamine 3-sulfotransferase 3A1)
- AGPAT5 (1-acylglycerol-3-phosphate O-acyltransferase 5)
- ANKRD11 (ankyrin repeat domain 11)
- HSPA9 (heat shock protein family A (Hsp70) member 9)
- ACTN4 (actinin alpha 4)
- CNOT2 (CCR4-NOT transcription complex subunit 2)
- POLR2A (RNA polymerase II subunit A)
- HSPB1 (heat shock protein family B (small) member 1)
- ETS1 (ETS proto-oncogene 1, transcription factor)
- FTH1 (ferritin heavy chain 1)
- ADAM9 (ADAM metallopeptidase domain 9)
- RND3 (Rho family GTPase 3)
- LMNA (lamin A/C)
- ESYT2 (extended synaptotagmin 2)
- RRBP1 (ribosome binding protein 1)
- HELZ (helicase with zinc finger)
- DLG1 (discs large MAGUK scaffold protein 1)
- ZFP36 (ZFP36 zinc finger CCCH-type)
- LRRFIP1 (LRR binding FLII interacting protein 1)
- PABPC1 (poly(A) binding protein cytoplasmic 1)
- KDM7A (lysine demethylase 7A)
- XPO6 (exportin 6)
- MEF2D (myocyte enhancer factor 2D)
- SERTAD2 (SERTA domain containing 2)
- MAP3K2 (mitogen-activated protein kinase kinase kinase 2)
- ADAM17 (ADAM metallopeptidase domain 17)
- RNF19A (ring finger protein 19A, RBR E3 ubiquitin protein ligase)
- SHB (SH2 domain containing adaptor protein B)
- LOC102724023 (glutamine amidotransferase class 1 domain containing 3B)
- MNT (MAX network transcriptional repressor)
- PER1 (period circadian regulator 1)
- NCOR2 (nuclear receptor corepressor 2)
- STAT3 (signal transducer and activator of transcription 3)
- IFITM3 (interferon induced transmembrane protein 3)
- MATR3 (matrin 3)
- SEC61G (SEC61 translocon subunit gamma)
- MAP1LC3B (microtubule associated protein 1 light chain 3 beta)
- IARS1 (isoleucyl-tRNA synthetase 1)
- SPNS2 (SPNS lysolipid transporter 2, sphingosine-1-phosphate)
